CRCGN014_HEPG2_3H:G11
Homo sapiens, Harmonizome dataset Carcinogenome Chemical Perturbation Carcinogenicity Signatures

(2s)-2-amino-4-(ethylsulfanyl)butanoic acid 21.44 um perturbation at 3 h in HEPG2 (Carcinogenome)

Set type: small molecule perturbation
Association: gene-small molecule perturbation associations by differential expression of gene following small molecule perturbation
Measurement: gene expression by L1000 assay

Increased expression (16):
TIAM1, LCN2, BACE2, P4HTM, PEX11A, CCP110, PPARG, AMDHD2, CTTN, TEX10, DYNLT3, GPATCH8, HPRT1, AXIN1, PLGRKT, IPPK

Decreased expression (20):
TLR4, GNAS, FGFR4, GOLT1B, MAP4K4, THAP11, ZNF586, IARS2, LPA, GYS2, RECQL, GPR22, NTSR2, SNX11, FNDC3B, EIF5, CRHBP, CSNK1E, TMOD2, CEP72
